# LJP006 MDAMB231 3H-sorafenib-10

Organism: Homo sapiens
Source: Enrichr library LINCS L1000 Chem Pert
Set type: genes differentially expressed after treatment with a drug or compound
Resource: https://clue.io/

Up-regulated or higher (15):
ID1, BAMBI, LAPTM4B, ID3, IGLV3-19, CXCL13, E2F2, IGHM, COL11A1, NFKBIA, HLA-DQA1, IGLJ3, TCF4, IGKV4-1, ALOX5

Down-regulated or lower (58):
SPRY2 IER3 SPP1 SERPINE1 HOXC10 EMP1 MYC SCGB2A2 FZD7 DUSP6 HBEGF F3 JAG1 SOX9 NTRK2 ARG1 ALDH1A3 NCALD NRN1 CHIC2 F2RL1 MAFF FN1 LPAR1 PHLDA2
TIPARP FST DUSP4 PCLO ENC1 RAD23B STX1A HMGA2 ZNF185 PHLDA1 CLU MAF SRPX MET GPC3 ABL1 CSRP2 MCL1 SNCA IGF2BP3 THBS1 PTHLH WEE1 ABCA8 EGR3
FOSL1 PTN JUN TLR4 CDC42EP3 ADRB2 KLF4 NAV3
